# 4-IBP

Organism: Homo sapiens
Source: Enrichr library LINCS L1000 Chem Pert Consensus Sigs
Set type: genes differentially expressed after treatment with a drug or compound
Resource: https://maayanlab.cloud/sigcom-lincs/#/Download

Up-regulated or higher (248):
A2M, ABCA12, ABHD4, ABLIM1, ACAA2, ACSF2, ACSL1, ADA2, ADCY1, ADCY9, ADGRG6, AGRN, ALDH7A1, ALOX5, ANXA3, AOC1, ARHGAP25, BGN, BIRC2, C2CD5, CA2, CADM1, CAV2, CD1D, CD200,
CD55, CD9, CDH19, CDH2, CFI, CGRRF1, CHN2, CHODL, CHPT1, CHRNA1, CIAPIN1, CLC, CLEC11A, CLIC3, CLIC5, CNOT4, COL9A3, CTSC, CUX1, CX3CL1, CX3CR1, CXCL14, CXCR4, DAPK1, DCHS1,
DEFB1, DHRS2, DLD, DLK1, DNAJA3, DPYSL3, DSC1, DSG1, DUSP11, ECH1, EGLN3, EGR3, EIF3K, ELANE, ELOVL2, EPHA3, EPHB2, EPYC, ERBB2, FABP7, FAM120A, FBLN5, FBN2, FCGR2A, FEZ1,
FLRT3, FLT1, FRZB, FTO, FUT8, FXYD6, FZD2, FZD5, GAB2, GALNT6, GAREM1, GAS7, GPX2, GRAMD1C, GSTM2, GSTM3, GSTP1, HAL, HEPH, HGD, HHEX, HOMER1, HOMER3, HOPX, HOXA5,
HSPA1A, HSPA4L, IGF1, IL1R2, IL1RAP, IL27RA, IL32, IMPA2, INAVA, INSR, ISG15, ITGA6, ITIH5, JADE2, JAM3, JPT2, KAZN, KCNJ16, KHDRBS3, KIF16B, KLF11, KLHL41, KLK10, KLK6, KLK7,
KRT1, KRT14, KRT20, L1TD1, LEF1, LEFTY1, LGALS4, LRRN3, LYZ, MACF1, MAGEA12, MAGEA4, MATN2, MBP, MFAP2, MICU2, MKNK1, MMP2, MNDA, MPPED2, MSH6, MTUS1, MYBL2, MYBPC1, NCOR2,
NDUFA9, NES, NFATC3, NFE2, NLGN4X, NPTX2, NR4A2, OGDHL, OXA1L, PBX3, PCCB, PCDH17, PCDH9, PCNA, PCOLCE, PDGFC, PDGFD, PELI1, PIK3C2B, PKIA, PKNOX2, PKP1, PLLP, PLS1, PNMA8A,
PQBP1, PRAME, PRDX2, PRPF4, PTPRZ1, PUM1, RAB15, RABEP2, RAPGEF2, RASGRP2, RASSF2, RBBP8, RBP1, RELB, RETREG1, RFXANK, RGCC, RGS5, RNASET2, RNF130, RNF139, RNF44, RPS4Y1, RUNX1, SC5D,
SCAND1, SCNN1A, SERINC5, SERPINA1, SIRT2, SLC12A2, SLC22A1, SLC2A6, SLIT2, SMARCC2, SNX24, SORL1, SPOCK2, SPON1, SPRY4, STK10, SUSD6, TBXAS1, TCF4, TECR, TFAP2C, THBS4, TIMM17B, TIMP1, TM6SF1,
TMCC1, TMEM176A, TMPO, TMX4, TNNC1, TNNT1, TNS3, TOB1, TTC28, UBE3B, UCP2, VASH1, VLDLR, VPS72, WDFY3, WT1, WWC3, XPO7, ZBTB1, ZFP36L2, ZHX2, ZNF331, ZNF395

Down-regulated or lower (245):
ABHD6, ACOX2, ACSL5, ACSS3, ADAM9, ADAMDEC1, ADH1B, ADIRF, ADM, AGTR1, AIM2, AKAP8L, AKR1C2, ALCAM, ALDH3A2, AMDHD2, APOBEC3G, ARL6IP5, ARL8B, B3GNT2, BASP1, BCL2A1, C2CD2, CAMP, CARMIL1,
CASP2, CCL2, CCL20, CCL5, CCNB1IP1, CD52, CD59, CD99, CDC20, CEACAM1, CEACAM6, CES1, CFB, CHI3L1, CHRDL1, CIB1, CKB, CLCA4, CLDN4, CLDN7, CLGN, CLU, CNN3, COG7, COL6A3,
COLEC12, CP, CRABP2, CRIP1, CRISP3, CRLF1, CRTAP, CRYM, CSTA, CSTB, CTNNB1, CTTN, CXCL2, CXCL5, CYB561, CYP1B1, DCK, DCLK1, DENND2D, DEPP1, DKK1, DNAJC12, DPP4, DPYD, DUSP2,
DUSP5, EFHD1, ELF3, EMP1, ENPP2, ENTPD3, EPS8, EREG, EVL, EXT1, EYA2, FAIM, FAM171A1, FEZ2, FGFR3, FLNB, FMO3, GABRP, GALNT1, GCHFR, GJA1, GLS, GLUL, GPRC5A, GREM1,
GSDME, HEBP1, HLA-DQA1, HNMT, HP, HPRT1, IDO1, IFNG, IGFBP2, IGFBP6, IKBKE, IL18, IL33, INSM1, JUN, KCNN4, KCTD12, KCTD5, KIF5C, KRT13, KRT15, KRT19, KYNU, LCN2, LDOC1,
LEPR, LGALS2, LMOD1, LOX, LTF, LUM, LYVE1, MAB21L1, MALL, MCFD2, MCTP1, MDFIC, METRN, MLPH, MMD, MME, MMP1, MMP12, MMP9, MSMB, MSX1, MT1X, NHERF1, NOTCH1, NPR3,
NR2F1, NRN1, NUCB2, NUPR1, ORM1, OXSR1, P4HA1, P4HTM, PARD3, PAX6, PCP4, PDE4DIP, PDE8B, PENK, PGC, PITX1, PLA1A, PLAAT4, PLAC8, PLOD2, PMP22, PPM1G, PROM1, PSCA, PSTPIP2,
PTGES, PTX3, QDPR, RAB25, RAD23B, RAMP1, RARRES1, RASGRP1, RCN1, RGS10, RND3, ROR1, RPA3, RRAGD, RRAS2, S100A8, S100A9, S100P, SCGB2A1, SELENBP1, SERPINA3, SERPINB1, SERPINB2, SERPINB3, SERPINF1,
SIX2, SLAMF7, SLC14A1, SLC1A3, SLC5A6, SLC6A14, SMAD3, SNAI2, SNAP25, SNAPC1, SOCS2, SOD2, SORT1, SOX9, SPHK1, SRC, SRD5A1, SRGN, STEAP1, SUPV3L1, TARBP1, TBC1D8, TBC1D9, TFPI, TFPI2,
TGM2, TIMM22, TMC5, TMEM158, TNC, TNFRSF14, TPD52L1, TPD52L2, TRIB2, TSPAN6, TUBB6, TXN, UBE2E1, UCKL1, UTP14A, WDR7, WFS1, YTHDF1, ZDHHC13, ZIC1
